Organism: Mus musculus
Source: Enrichr library RNAseq Automatic GEO Signatures Mouse
Set type: genes differentially expressed between conditions of a GEO RNA-seq study

Up-regulated or higher (250):
Nln, Laptm4b, Ms4a6d, Dio2, Pals2, Rrp1b, Lrp5, Lrp1, Tfec, Ern1, Bcl2l2, Msantd3, Prtn3, Myo7a, Slc68a1, Gtf2f2, Ssr4, Tgfbi, Gsto1, Ctnnd1, Ldlr, Slco3a1, Gusb, Atp8b4, Tm6sf1,
Slc28a2, Glud1, Pcyox1, Apmap, Megf8, Gapdh, Il1rl2, Plppr3, Tcirg1, Ptpru, Gfi1, Selenos, Tmem150b, Ccdc149, Gm10052, Slc28a2b, Gstm1, Nme2, Mgat5, Eif1a, Fuca2, Nrg2, Gria3, Atp6ap2, Lrpap1,
Pgam1, Daglb, Spsb1, Abcb8, Ufsp2, Pam, Qser1, Edem2, Ttc21a, Tanc1, Nin, Slc39a11, Prom1, Cebpa, M6pr, Cyp1b1, Pecr, Elane, Gyg1, Gns, Hsd17b11, Ppm1h, Wdr41, Nlrp1b, Abhd11,
Ms4a3, Cdk6, Gm28437, Tnfrsf1b, Ptgr1, Slc25a13, P4hb, Etv6, Plxnd1, Mfsd1, Tspoap1, Lamp1, Dnajc6, Adgrg3, Otulinl, Kcne4, Ak4, Spcs3, Nlgn2, Pfkp, Grk3, Dpy19l1, Pdia5, Ssr2, Eno1,
Pkm, Slc8b1, Tmed3, Dbi, Ahnak2, Gla, Rnpep, Deptor, Poglut2, Nrg4, P3h1, Paox, Col4a2, Cables1, Rab7b, Pnp, Ampd2, B4galt4, Slc36a1, Hadh, Trim45, Card9, Vim, Plin2, Sestd1,
Arl1, Sdf2l1, F13a1, Ccl9, Ldha, Elovl5, Gng12, Ankrd28, Erlin1, Mpo, Lgals1, Celsr3, Ikbke, Vcan, Emilin1, Tpi1, Il15ra, Iqgap2, Ppm1f, Gm5537, Dna2, Impa2, Gpc1, Glis3, Amot,
Mefv, Oas1a, Plac8, Parp8, Hpse, Frrs1, Trio, Pum3, Ocrl, Gab2, Naip2, Chlsn, Gpr160, F10, Anxa2r1, Dock9, Jak3, Zfp518b, Ifngr1, Ramp1, Slc33a1, Pdia3, Alas1, Ap3s1, St7,
Srgn, Gaa, Dnajc13, Etfb, Pgm2, Sort1, Agps, Klf9, Bid, Ssr3, Sdad1, Dock1, Gbp3, Ntpcr, Ass1, Bcap29, Abcc4, Adgrl4, Hoxa9, Ctbp2, Pxylp1, B4galt6, Ttc39c, Lactb, Ctsz,
Phkb, Soat1, Cldn12, Snd1, Klhl5, Muc13, Itga5, Mapkapk3, Vps13c, Lpo, Nebl, Prss57, Sh3pxd2b, Vat1, Pgk1, Arhgap26, Pdia6, Dab2, Tmem273, Nrg1, Mib1, S100a1, Dtx4, Chdh, Hsd17b12,
Gsr, Lta4h, Bace1, Ltbr, Bivm, Aprt, Vma22, Dhcr24, Cyp4f16, Ctsg, Gatm, Nkg7, Slc2a9, Pdcd4, Zfp111, Fndc3b, Fdps, Gpnmb, Ola1, Tnfsf13, Pcca, Mlkl, Scarb2, Dpep2, Smad1

Down-regulated or lower (250):
Abcb10, Abcb4, Abcg4, Ackr1, Adam19, Adrb2, Prg3, Akap12, Alad, Aldh1a1, Alox15, Angptl1, Ank1, Ankrd33b, Apol8, Aqp1, Aqp9, Art4, Asb1, Atp7b, Bach2, Bank1, Bcl2l1, Bcl7a, Blvrb,
Bnip3l, Bpgm, Brpf3, Bsdc1, Btg2, Btla, Btnl10, Btrc, C1galt1, Ca2, Cacna1e, Cacna1i, Cadm3, Camsap2, Carhsp1, Ccdc24, Ccr3, Cd101, Cd22, Cd24a, Cd55, Cd72, Cd79a, Cd79b, Cdr2,
Ces2g, Chac2, Chst10, Chst15, Chst3, Ciita, Cldn13, Cpeb3, Cpeb4, Cpm, Cpox, Ctse, Cyb5a, Cyth3, Dcaf6, Cr2, Dennd5b, Dhrs11, Dmtn, Dmxl1, Dnaja4, Dnajb2, Dusp6, Ear6, Edaradd,
Ell2, Epb42, Eps8, Ermap, Fam220a, Fam53b, Fbxo30, Fcmr, Fcna, Fcrla, Fcrl1, Fech, Fhdc1, Fn3k, Fn3krp, Gabarapl2, Gata1, Gch1, Gcnt1, Gfap, Glcci1, Gm15280, Gm8828, Gpcpd1, Gpr155, Gypa,
H2-T24, H2ac25, Hace1, Hagh, Ppox, Hectd4, Hemgn, Herc1, Hivep2, Hmbs, Hs6st1, Hycc1, Ighd, Ighv10-1, Ighv2-2, Ighv3-6, Igkc, Igkj1, Igkj5, Igkv15-103, Igkv19-93, Iglc1, Iglc2, Iglc3, Iglj3,
Iglv1, Ikzf3, Il1rn, Inhca, Irgm2, Isca1, Isg20, Jhy, Josd2, Kel, Klhl12, Klhl14, Lig4, Map4k5, Marchf2, Marchf3, Marchf8, Marcks, Mboat2, Memo1, Metap2, Mgll, Mgst3, Mical3, Mims2,
Mpp2, Ms4a1, Mtfr1, Mtss1, Mturn, Myh10, Myl4, Mylip, Mylk3, Myo1e, Nanos1, Narf, Ncoa7, Niban3, Nxpe2, Otub2, Pafah1b3, Paqr9, Pcyt1b, Pde7a, Pdzk1ip1, Pigq, Pkhd1l1, Plpp1, Ppp1r15a,
Ppp1r16b, Prg2, Prxl2a, Ptdss2, Ptp4a3, Rab30, Rab3il1, Rab43, Ranbp10, Rasgrp1, Rb1, Rbm38, Reln, Reps2, Rhag, Rhd, Rhoh, Rlig1, Rnf11, Rnf123, Rnf145, Rrm2b, S1pr1, Samd11, Cd36,
Sec14l2, Serinc5, Sh3yl1, Siglecg, Slamf6, Slc16a10, Slc25a21, Slc25a37, Slc25a38, Slc25a51, Slc43a1, Slc6a20a, Slc6a9, Smox, Snx22, Sorbs1, Sox6, Sp4, Specc1, Spib, Spire1, Sptb, St3gal6, St8sia1, Tab3,
Tac2, Tal1, Me1, Tfdp2, Tfrc, Tlcd4, Tmem120b, Tmod1, Tnfrsf14, Trim59, Trpm2, Tspan33, Tspan8, Tspo2, Ubac1, Urod, Uros, Usp32, Vopp1, Xpo7, Yod1, Ypel3, Zdhhc14, Zfp831

Gene list: Qi Jing Sheng Bai GSE120707 1
Study: GSE120707
